Gene set: LJP006 HA1E 24H-KIN001-043-3.33
Species: Homo sapiens
Database: Enrichr library LINCS L1000 Chem Pert
Set type: genes differentially expressed after treatment with a drug or compound
Resource: https://clue.io/

Up-regulated or higher (59):
ALDH3A2, ARL4C, AUTS2, C2CD2, CADM1, CAT, CCNB1IP1, CCNG1, CELF2, CHI3L1, CLU, CRIP1, CTSK, CXCL14, CXCR4, DACH1, DCLRE1C, DDIT4, DHTKD1, DKFZP586I1420, ETV1, FAH, FOXO3, GALNT7, HES1,
HNRNPD, ID1, IRF8, ITPR3, KIAA0040, LAMP5, LTF, MARCKSL1, MID1IP1, MINDY1, NELL2, PCK2, PHGDH, PIK3R3, PLPP2, PRKAR2B, PTCH1, RAB11FIP1, RPS6KA1, S100A8, SCYL3, SEPHS1, SERPINB5, SFRP4, SLPI,
SOX4, SOX9, SYBU, TCIM, TDO2, TFAP2B, TSC22D1, USP6NL, ZMAT3

Down-regulated or lower (92):
- ACSL3 (acyl-CoA synthetase long chain family member 3)
- ADGRG1 (adhesion G protein-coupled receptor G1)
- ALDOC (aldolase, fructose-bisphosphate C)
- AMIGO2 (adhesion molecule with Ig like domain 2)
- ANPEP (alanyl aminopeptidase, membrane)
- AXL (AXL receptor tyrosine kinase)
- CAV1 (caveolin 1)
- CAV2 (caveolin 2)
- CCNB2 (cyclin B2)
- CD9 (CD9 molecule)
- CFLAR (CASP8 and FADD like apoptosis regulator)
- CLIC3 (CLIC family member 3)
- COL9A3 (collagen type IX alpha 3 chain)
- CSGALNACT1 (chondroitin sulfate N-acetylgalactosaminyltransferase 1)
- CYP1B1 (cytochrome P450 family 1 subfamily B member 1)
- DES (desmin)
- DICER1 (dicer 1, ribonuclease III)
- DKK1 (dickkopf Wnt signaling pathway inhibitor 1)
- DLC1 (DLC1 Rho GTPase activating protein)
- EDN1 (endothelin 1)
- EFEMP1 (EGF-like fibulin extracellular matrix protein 1)
- EGR1 (early growth response 1)
- EIF5A (eukaryotic translation initiation factor 5A)
- FADS3 (fatty acid desaturase 3)
- FDFT1 (farnesyl-diphosphate farnesyltransferase 1)
- FGG (fibrinogen gamma chain)
- FKBP11 (FKBP prolyl isomerase 11)
- GATA2 (GATA binding protein 2)
- GLIPR1 (GLI pathogenesis related 1)
- GNG11 (G protein subunit gamma 11)
- GOLT1B (golgi transport 1B)
- HBEGF (heparin binding EGF like growth factor)
- HLA-DQA1 (major histocompatibility complex, class II, DQ alpha 1)
- HMGCS1 (3-hydroxy-3-methylglutaryl-CoA synthase 1)
- HOPX (HOP homeobox)
- IDI1 (isopentenyl-diphosphate delta isomerase 1)
- IGF1R (insulin like growth factor 1 receptor)
- IGF2BP2 (insulin like growth factor 2 mRNA binding protein 2)
- IGFBP1 (insulin like growth factor binding protein 1)
- IGFBP3 (insulin like growth factor binding protein 3)
- IL7R (interleukin 7 receptor)
- INSIG1 (insulin induced gene 1)
- ITGAV (integrin subunit alpha V)
- LDOC1 (LDOC1 regulator of NFKB signaling)
- LOX (lysyl oxidase)
- MAGEA12 (MAGE family member A12)
- MAGEA3 (MAGE family member A3)
- MAGEA6 (MAGE family member A6)
- MAL (mal, T cell differentiation protein (MAL blood group))
- MAPK13 (mitogen-activated protein kinase 13)
- MICAL2 (microtubule associated monooxygenase, calponin and LIM domain containing 2)
- MID1 (midline 1)
- MIR22HG (MIR22 host gene)
- MOK (MOK protein kinase)
- MSMO1 (methylsterol monooxygenase 1)
- MT1E (metallothionein 1E)
- MT1F (metallothionein 1F)
- MT1G (metallothionein 1G)
- MYBL1 (MYB proto-oncogene like 1)
- MYC (MYC proto-oncogene, bHLH transcription factor)
- NDN (necdin, MAGE family member)
- OAT (ornithine aminotransferase)
- OXTR (oxytocin receptor)
- PEG10 (paternally expressed 10)
- PLAT (plasminogen activator, tissue type)
- PLOD2 (procollagen-lysine,2-oxoglutarate 5-dioxygenase 2)
- PLPP3 (phospholipid phosphatase 3)
- PPP1R3C (protein phosphatase 1 regulatory subunit 3C)
- PRNP (prion protein (Kanno blood group))
- PRUNE2 (prune homolog 2 with BCH domain)
- PTX3 (pentraxin 3)
- REXO2 (RNA exonuclease 2)
- RGS4 (regulator of G protein signaling 4)
- SERPINE1 (serpin family E member 1)
- SGK1 (serum/glucocorticoid regulated kinase 1)
- SLC11A2 (solute carrier family 11 member 2)
- SLC16A3 (solute carrier family 16 member 3)
- SLC4A4 (solute carrier family 4 member 4)
- SMURF2 (SMAD specific E3 ubiquitin protein ligase 2)
- SQLE (squalene epoxidase)
- SRGN (serglycin)
- STC1 (stanniocalcin 1)
- TFPI (tissue factor pathway inhibitor)
- TGFBI (transforming growth factor beta induced)
- TIMP3 (TIMP metallopeptidase inhibitor 3)
- TPM1 (tropomyosin 1)
- TSPAN7 (tetraspanin 7)
- TUBB2A (tubulin beta 2A class IIa)
- VAV3 (vav guanine nucleotide exchange factor 3)
- VEGFC (vascular endothelial growth factor C)
- WNT5B (Wnt family member 5B)
- WT1 (WT1 transcription factor)
